Organism: Homo sapiens
Source: Enrichr library LINCS L1000 Chem Pert Consensus Sigs
Set type: genes differentially expressed after treatment with a drug or compound
Resource: https://maayanlab.cloud/sigcom-lincs/#/Download

Up-regulated or higher (247):
ADAMTS1, ADIRF, ADM, ALDH1A3, ALDOA, AMD1, ANP32E, ANPEP, ANXA1, APOBEC3B, APOLD1, ARHGDIA, ARHGDIB, ARID5B, ASF1B, ASPM, ATAD2, AURKA, AURKB, BCLAF1, BIRC5, BLM, BMP2, BOP1, BUB1,
CALM3, CAV1, CAV2, CAVIN1, CBFB, CCDC86, CCL2, CCN2, CCNA2, CCND1, CCND3, CCNF, CD151, CD59, CD74, CD9, CDC20, CDC25B, CDCA3, CDCA4, CDK1, CENPE, CENPF, CEP55, CHMP6,
CIAO3, CIT, CKAP2, CKS2, COG7, CPA3, CS, CST7, CTNNAL1, CXCL1, CXCL8, CYCS, DCBLD2, DDX39A, DKK1, DLGAP5, DNAJA1, DNAJC9, DUSP6, E2F2, EFNB2, EGR1, EGR3, EIF4G1, EIF5B,
EMP1, ENG, ESM1, FABP5, FAM111A, FAR2, FASN, FERMT1, FGFBP1, FOSL1, FOXC1, FOXM1, FST, FUS, GINS1, GJA1, GLDC, GLIPR1, GMNN, GPRC5A, GPX3, GTSE1, HAS2, HBEGF, HJURP,
HMGB1, HMGB2, HNRNPAB, HNRNPD, HNRNPH1, HSP90AA1, HSPA8, ID1, ID2, ID3, IER2, IER3, IGFBP4, IGLL1, IL13RA2, IVL, JAG1, JMJD6, JUN, JUNB, KANK1, KHDRBS3, KIF11, KIF15, KIF18B,
KIF20A, KIF4A, KIFC1, KLK10, KLK11, KPNA2, KRT1, KRT14, KRT16, KRT17, KRT5, KRT6B, LMNA, LTF, LY6D, MALL, MAP1A, MAT2A, MCM10, MCM3, MCM4, ME2, MELK, MKI67, MMP1,
MMP10, MOK, MPZL2, MRPS16, MSMB, MYBL1, MYBL2, NDRG3, NEK2, NELL2, NFIB, NIP7, NKX2-2, NMB, NOL6, NOP56, NPY, NRG1, NRN1, NT5E, NUP62, ODC1, PAICS, PBK, PCOLCE2,
PCYOX1, PEBP1, PEG10, PI3, PKM, PKP1, PLAUR, PLK1, PNMA8A, PNP, PRPF4, PRTN3, PTGS2, PTHLH, PTPRZ1, PYCR3, RANBP1, RARRES1, RFC3, RIN2, RNF167, RPIA, RPS26, RRM1, RRM2,
S100A2, S100A7, S100A9, SAP30, SERPINB2, SFPQ, SIGMAR1, SLC26A2, SLC2A3, SMAD3, SMC2, SORBS3, SPP1, SPRR1A, SPRR1B, SPRR3, SPTAN1, SRRM1, SRSF6, SRSF7, SUV39H1, SYNPO, TBX3, TENT5C, TFRC,
TGFBR2, THBS1, TLR4, TM4SF1, TOP2A, TPM4, TPX2, TRIP13, TTC3, TUBB, TUBB3, TUBB4B, UBAP2L, UBE2C, VPREB1, VRK1, WDR43, YWHAZ, ZC3H4, ZFP36L2, ZNF750, ZYX

Down-regulated or lower (240):
AACS, ABCB6, ABCC5, ABCG1, ABHD4, ACSL1, ACTR10, ADGRG6, AKR1C1, AKR1C2, AKR1C3, AKR7A2, AKT3, ALG13, ALOX5, ANKRA2, ANKRD11, ANOS1, ARHGEF2, ARL4A, ARMCX1, ASNS, ASPN, ASS1, ATG14,
ATG3, ATP2B1, ATP6V1D, BAZ2B, BCL2A1, BECN1, BEX4, C1QB, C1QTNF3, CAPN6, CBLB, CCNG2, CCR7, CD200, CD55, CD86, CDC34, CDKN1C, CDKN2A, CGRRF1, CHAC1, CHIC2, CHST2, CLDN10, CLU,
CNIH1, COL11A1, COL16A1, CPD, CPS1, CRABP1, CRBN, CRISPLD2, CSRP2, CTH, CTNND1, CTSA, DAAM1, DACT1, DCLK1, DCN, DDIT3, DDIT4, DEPTOR, DNAJA3, DNAJB14, DNAJC12, DSE, ECI1, EMX2,
ENPP1, EPCAM, FAP, FARP1, FKBP1B, FKBP4, FNBP1L, FOXO1, FOXO4, FTH1, FXYD6, GABARAPL1, GADD45A, GALNT12, GATM, GCC2, GCH1, GCNT3, GLRX, GOLGA8A, GOLGA8H, GOT1, GPR137B, GRB10, GSDMB,
GSTT2, GTPBP2, GULP1, HBP1, HERPUD1, HMG20B, HMOX1, HNMT, HSPA6, IDH1, IFNGR1, IFRD1, IGFBP2, IL1R1, IMPA2, INHBE, IRF9, ISLR, KDM3A, KDM7A, KLHL24, KRT8, LARP6, LGR5, LY6E,
MAFB, MAGEA3, MAGEA6, MAN2A1, MAP1LC3B, MED23, MFAP5, MGLL, MKNK2, MLPH, MOXD1, MPPED2, MT1F, MTUS1, MXI1, MXRA5, MYRF, NANOG, NCAM1, NEFH, NFIL3, NIT1, NNMT, NUPR1, OPN3,
OSBPL10, P3H2, PAPSS2, PCK2, PDE10A, PDGFRL, PHACTR2, PHC1, PHGDH, PIGG, PIK3C3, PLAC8, PLAGL1, PLEKHA5, PLK2, PLPP2, PLXNC1, PMAIP1, PMP22, PNRC1, POLD4, PPP1R3C, PRDX6, PROM1, PSAP,
PSAT1, PSEN1, PTGIS, PTPRC, RAB9A, RAP1GAP, RGS10, RHOBTB1, RNF13, ROBO1, RPS6KA5, RTN2, RUFY3, SAMSN1, SARAF, SCGB1D2, SCGB2A1, SELENBP1, SEMA6A, SERPINA1, SERPINB9, SERPINF1, SESN1, SFRP4, SHMT2,
SIDT2, SIKE1, SLC19A2, SLC25A36, SLC30A1, SLC39A14, SLC7A11, SNAI2, SPINT2, SPON2, SQSTM1, SRPX, STAR, STX7, TBL1X, TFF3, TFPI, TGFBI, THBS2, TMEM134, TMEM176A, TMEM176B, TMEM258, TNFAIP8, TNFRSF10B,
TNKS, TNNT1, TPP1, TRIB3, TSC22D3, TXNIP, TXNRD1, USP3, VCAM1, VCAN, WBP1L, WDR41, ZCCHC8, ZDHHC17, ZFAND6

Set: ASN-05257430
